Organism: Homo sapiens
Source: Harmonizome dataset NIBR DRUG-seq U2OS MoA Box Gene Expression Profiles
Set type: drug perturbation
Association: gene-drug perturbation associations by differential expression of gene following drug perturbation
Measurement: gene expression by RNA-seq

Increased expression (43):
- RPL35 (ribosomal protein L35)
- FAU (FAU ubiquitin like and ribosomal protein S30 fusion)
- TMEM258 (transmembrane protein 258)
- RPS7 (ribosomal protein S7)
- RPS16 (ribosomal protein S16)
- UQCR11 (ubiquinol-cytochrome c reductase, complex III subunit XI)
- UPP1 (uridine phosphorylase 1)
- RPL30 (ribosomal protein L30)
- UXT (ubiquitously expressed prefoldin like chaperone)
- RPLP2 (ribosomal protein lateral stalk subunit P2)
- RPL10A (ribosomal protein L10a)
- LGALS1 (galectin 1)
- NDUFB11 (NADH:ubiquinone oxidoreductase subunit B11)
- SNU13 (small nuclear ribonucleoprotein 13)
- ZNF90 (zinc finger protein 90)
- LSM7 (LSM7 homolog, U6 small nuclear RNA and mRNA degradation associated)
- PFDN5 (prefoldin subunit 5)
- RPL36 (ribosomal protein L36)
- RPL19 (ribosomal protein L19)
- RNF181 (ring finger protein 181)
- CHCHD2 (coiled-coil-helix-coiled-coil-helix domain containing 2)
- TIMM10 (translocase of inner mitochondrial membrane 10)
- SIVA1 (SIVA1 apoptosis inducing factor)
- BOLA2B (bolA family member 2B)
- BLOC1S1 (biogenesis of lysosomal organelles complex 1 subunit 1)
- RPS3 (ribosomal protein S3)
- RPL5 (ribosomal protein L5)
- NDUFB7 (NADH:ubiquinone oxidoreductase subunit B7)
- RPL28 (ribosomal protein L28)
- C12orf57 (chromosome 12 open reading frame 57)
- RPS10 (ribosomal protein S10)
- NDUFAB1 (NADH:ubiquinone oxidoreductase subunit AB1)
- MRPL41 (mitochondrial ribosomal protein L41)
- RPS11 (ribosomal protein S11)
- TSTD1 (thiosulfate sulfurtransferase like domain containing 1)
- UBA52 (ubiquitin A-52 residue ribosomal protein fusion product 1)
- EIF3K (eukaryotic translation initiation factor 3 subunit K)
- RPS5 (ribosomal protein S5)
- ELOB (elongin B)
- RPS19 (ribosomal protein S19)
- SUN3 (Sad1 and UNC84 domain containing 3)
- ETV2 (ETS variant transcription factor 2)
- RPP21 (ribonuclease P subunit p21)

Decreased expression (5):
TMEM131L, HLA-B, EDARADD, RHBDF1, RIC8B

Gene list: AB-53-AW00_0.01uM
Dose=0.01uM, Deferasirox (Novartis, 214348)
Link: https://pubchem.ncbi.nlm.nih.gov/compound/214348
